Gene list: CPC019 HEPG2 6H-BRD-K74486276-10.0
Species: Homo sapiens
Database: Enrichr library LINCS L1000 Chem Pert
Set type: genes differentially expressed after treatment with a drug or compound
Resource: https://clue.io/

Up-regulated or higher (51):
- OGT (O-linked N-acetylglucosamine (GlcNAc) transferase)
- PRLH (prolactin releasing hormone)
- BIN3 (bridging integrator 3)
- AKR1C2 (aldo-keto reductase family 1 member C2)
- ARHGAP35 (Rho GTPase activating protein 35)
- MAP2K7 (mitogen-activated protein kinase kinase 7)
- ADSL (adenylosuccinate lyase)
- ITM2B (integral membrane protein 2B)
- DNMT3L (DNA methyltransferase 3 like)
- GPRASP3 (G protein-coupled receptor associated sorting protein family member 3)
- HESX1 (HESX homeobox 1)
- ABCA5 (ATP binding cassette subfamily A member 5)
- DCAF8 (DDB1 and CUL4 associated factor 8)
- INF2 (inverted formin 2)
- DDX27 (DEAD-box helicase 27)
- BLNK (B cell linker)
- HDGFL3 (HDGF like 3)
- ATP2B1 (ATPase plasma membrane Ca2+ transporting 1)
- IGF1R (insulin like growth factor 1 receptor)
- BLOC1S1 (biogenesis of lysosomal organelles complex 1 subunit 1)
- CBLB (Cbl proto-oncogene B)
- HSD17B11 (hydroxysteroid 17-beta dehydrogenase 11)
- EHD3 (EH domain containing 3)
- LGR4 (leucine rich repeat containing G protein-coupled receptor 4)
- CDC42EP1 (CDC42 effector protein 1)
- HMBS (hydroxymethylbilane synthase)
- CD163 (CD163 molecule)
- LGR5 (leucine rich repeat containing G protein-coupled receptor 5)
- HLTF (helicase like transcription factor)
- LAMC3 (laminin subunit gamma 3)
- ACSF2 (acyl-CoA synthetase family member 2)
- LGI2 (leucine rich repeat LGI family member 2)
- BRCA2 (BRCA2 DNA repair associated)
- ING1 (inhibitor of growth family member 1)
- TBP (TATA-box binding protein)
- C5 (complement C5)
- INPP5D (inositol polyphosphate-5-phosphatase D)
- PPP2R5D (protein phosphatase 2 regulatory subunit B'delta)
- ATXN2L (ataxin 2 like)
- DDB1 (damage specific DNA binding protein 1)
- KIF18B (kinesin family member 18B)
- DLEC1 (DLEC1 cilia and flagella associated protein)
- GJB3 (gap junction protein beta 3)
- ALG8 (ALG8 alpha-1,3-glucosyltransferase)
- CREM (cAMP responsive element modulator)
- CCDC144A (coiled-coil domain containing 144A)
- ATN1 (atrophin 1)
- MSX1 (msh homeobox 1)
- KCNK5 (potassium two pore domain channel subfamily K member 5)
- ALPG (alkaline phosphatase, germ cell)
- DNAJB4 (DnaJ heat shock protein family (Hsp40) member B4)

Down-regulated or lower (23):
DTNB, ATF4, BECN1, DR1, ASAP2, TRPV6, ZNF83, BMP15, ATG3, ITGB4, QKI, ICAM1, ZNF821, MBNL1, CDK10, ILK, LRP10, ECEL1, CPNE3, TRIM38, CAPN1, CEP57, PCLAF
